CPC019 MCF7 6H-BRD-K98824517-10.0
Homo sapiens, Enrichr library LINCS L1000 Chem Pert

Set type: genes differentially expressed after treatment with a drug or compound
Resource: https://clue.io/

Up-regulated or higher (64):
FAM149B1, CACNG5, MLN, IFT81, IDH3A, ANGPT2, CEP104, CHD8, SH3BP5, FAIM, P2RY14, ADAMTS7, JPT2, CA4, C11orf71, HDAC6, KRT31, AOX1, OPLAH, COL2A1, GYS1, ZNF329, IFT122, CCDC59, UBQLN2,
HNF4G, CAPN10, HOMER2, CCR9, ODAD2, CLEC7A, DGCR11, AK2, RBCK1, UTP25, ITFG2, APOA1, PRCP, CLCNKB, LAP3, CCNF, NRG1, ATP6V0E1, TNPO2, NRP2, PTK2B, CACNG4, EIF5A, CTNNAL1, P2RY2,
IVD, REEP5, DPF2, GLP2R, NFE2L2, CAPRIN1, DDR1, DECR2, SMYD3, CAPN9, ACO2, CD44, COPZ2, UTP14A

Down-regulated or lower (21):
BCKDK, ATG9A, CREBBP, EID1, ITSN1, CCDC40, CDC14A, ABCA2, COMMD8, CAPZB, CCL18, DDB2, AMIGO2, CRYGC, BCL10, SUGCT, DYNLL1, GRM1, CBX1, APOOL, ASF1A
